Gene list: Setdb1 Meiotic Sex Chromosome GSE107671 1
Species: Mus musculus
Database: Enrichr library RNAseq Automatic GEO Signatures Mouse
Study: GSE107671
Set type: genes differentially expressed between conditions of a GEO RNA-seq study

Up-regulated or higher (250):
Gm9795 Med14 2610524H06Rik Vbp1 Cap2 Ak1 D16Ertd472e Magea5 Mageb18 Gm6194 Rnf113a2 Dyrk3 Cxcl1 Lamp2 Zbbx Pramex1 Itpk1 Ssr4 Tekt3 Adcy10 Dydc1 Taf7l 1700013H16Rik Dmrtc1c2 Hnrnph2
Pramel3e Tent5d Rgcc Esyt3 Bahd1 Gm5795 Hnf1b Pramel3c Mageb2 Eif2s3y Yipf6 Fsip2l Dcaf8l Otud6a Nup62cl Mid1 Nxt2 Psmd10 Magea4 Mageb1 Ccdc7b Ogt Bcap31 BC022960 Rbmyf7
Magea13 Osbp2 Fstl1 Rnf125 C7 Cetn2 Fgf2 Foxm1 Tekt4 Abhd5 Or2y7 Xlr5a Nscme3l Tsc22d3 Dnajb14 Xlr4b Taf9b Gm15127 Pramel3b Gm5934 Deup1 Gm773 Cdkn3 Xlr4c Syn1
1700003H04Rik Kcnip4 Tm9sf5 4933430I17Rik Zswim2 Morc4 Fdft1 Rbm41 Atp11c Armcx1 Pex6 Trpm4 Usp9y Ccnb1 Osbpl1a Zmynd15 Ms4a19 Lkaaear1 Efcab6 Suv39h1 Gripap1 Tktl1 Gm371 Pdk2 AU022751
Tspan6 Bcl7c Magea8 Ppp1r14b Stag2 Tspan18 Pnma5 Zfp773 Cd209c Gm15107 Fam241b Cfap47 Rhox3a2 Rhox13 Aqp11 Rbmyf3 Klhl15 Kdm5d Ct47 1700034J05Rik Slc1a2 Magea2 Prdm8 Pcdhga12 Atp6-ps
Gm21190 Pgk2 Ccdc178 Ccnb3 Fam76a Rbmyf8 Siah1b Mocs3 Hipk3 Atoh8 Zfp280c Glipr1l1 Prss40 Prom1 Speer4e2 Zfp711 Rbmyf5 Bex1 Ccnf Phka1 Magea10 Zfy2 Ofd1 Efhc2 Ott
Gm11331 Xkrx Gabre Rasef Fa2h Tomm20l Mageb10-ps Dgkk GM43337 3830403N18Rik Rhox2b Plxna2 Inpp5a Prps1 Dbil5 Dnai2 Arc Mageb4 Rhox2a Srgap1 Sirt4 Plxdc1 Fndc3c1 4930562C15Rik Rbmy
Plk1 Gm6215 Esx1 Tex47 Cep57 Lrrc43 Idh3g E030030I06Rik Dmrtc1c1 Hprt1 Atp6ap2 Trap1a Rbmx Xlr4a Wdr13 Gm5142 Slc35a2 Supt20-ps Map7d2 Nxf2 Scml2 Tekt2 Sertad4b Ap1s2 Gm7347
Magea14 Parp10 Gpr50 Fem1al Asap1 BC048502 Slc25a2 Cldn34b1 Ccna1 Tmem89 Nme8 A930018P22Rik Prss39 8030474K03Rik Ube2a Fmr1nb Adam3 Med12 Ankrd60 1700067K01Rik Mageb6b1 Gm13988 Tent5c Tro Peli2
Fam89b CR974586.1 4933427I04Rik Slc22a15 Usp11 Bex3 Gm8334 Xlr Atxn7l1 Lpar1 Bex2 Mageb6b2 Fthl17c Prss21 Fam78a Cfap97d2 Dgka Gm5071 Slco6b1 Ppp2r5a Ints6l Las1l Gm21103 H2bw2 Cfap95

Down-regulated or lower (250):
Rbl1, 4921524J17Rik, Rad54b, Sun1, Ttc8, Fbxo7, Bud13, Tmem38b, Cep78, Dnpep, Atp6v1a, Rnf2, Psma8, Wdr41, Hacl1, Plekhg4, Id4, Nr2c2, Traf2, Sf3a1, Cd82, Cfap54, Wdfy3, Terb2, Trappc4,
Naa35, Ube2t, Eno3, Fgr, Gm4366, Mtx2, D130043K22Rik, Ppid, Kash5, U2af1, Tdrkh, Dync2li1, Rad9b, Pex7, Fbxo15, Pfkfb2, Fbxl5, Pnma8a, Cul9, Tvp23b, Gstt2, Ccnh, Ddx39b, Dcph1, Zfp606,
Sirt2, Rev1, Kbtbd6, B3galnt1, Arhgap19, Zfp820, Tex12, 2310033P09Rik, Ppp1cb, Klhdc1, Sephs2, Xrcc5, Taf2, 4930579G24Rik, Dut, Zfp771, Ncaph, Nell2, Gtf2h2, Siglece, Hfm1, Mib2, Cpn1, Agk, Tdrd12,
Helq, Stmn1, Mgat5, Tdrd5, Setdb1, Calm2, Gnao1, Rbm17, Gins1, Flywch2, Kif15, Iars2, Abo, Aasdh, Skap2, Mlycd, Crtac1, Rnf8, Tmem106c, Rpap3, Ift88, Pdha2, Prpf40b, Nup54, Zfr2,
1700102P08Rik, Tdrd9, Qsox2, Cbr4, Wdr19, 3110040N11Rik, Polr3c, Tada1, Capn10, Asz1, Abraxas1, Plagl1, Aasdhppt, Atr, Tcaim, Gm18609, RP23-328F3.4, Ccnb1ip1, Ppp5c, Uba3, Spata22, Piwil2, Dmrtc2, Meak7, Fbxo9,
Kbtbd8, Abcb6, Ahcyl1, Pold2, Gml, Mesp2, Tex30, Tesmin, Stxbp1, Mreg, Prepl, Adad2, Nelfcd, Ceacam20, Rad51, Ankrd45, Nprl2, Gm9732, 1110004F10Rik, Mdc1, Ptchd3, Myzap, Tmem18, Cry1, Tex9,
Tfdp1, Fbxo3, Gtpbp1, Fibp, Dlat, Stambp, Tmem50b, Mapkbp1, Radil, Ddx19b, H2ax, Tmem101, Dnlz, Cers3, Ccdc18, Ift56, Stk31, Cops8, Wdr6, Cyp2r1, Cbfa2t2, Exd2, Tdrd1, Pcgf5, Gab2,
Exoc2, Kntc1, Ufl1, Fra10ac1, Ttc5, Thoc5, Arl14epl, Psmg2, Echdc1, Rad18, Msh4, Pmpca, Dtx3, Pctp, Fam174b, Taf1b, Brd7, Pdhb, Frs2, Selenoo, Mks1, Wdr35, 4930524B15Rik, Cyp2u1, Abhd14a,
Zfp3, Nudc, Kansl1l, Rnf227, Cep43, Rfx5, Sdr39u1, Srsf12, Gml2, Myd88, Smarcb1, Coprs, Dtwd1, Ptbp2, Lbr, Sec23a, Topbp1, Majin, Ddx39a, Ddx28, Amfr, Cntd1, Ublcp1, Mtg2, Ccdc117,
Ccar2, Gm28439, Rbmyf9, Adck2, Dazap1, Pja2, Nae1, Tspoap1, Abca5, Snx27, B3galt6, Cyct, Poc1a, Fignl1, Kdm5b, Ints7, Vma12, Golga2, Gtf3c1, Uap1, Tm2d3, Pkmyt1, Ddx4, Ccdc61, Cct8
